# CDK6 knockdown 96h HEPG2

Organism: Homo sapiens
Source: Enrichr library L1000 Kinase and GPCR Perturbations
Set type: genes differentially expressed after knockdown, knockout, mutation or overexpression of the named gene
Resource: https://clue.io/

Up-regulated or higher (300):
ACOX3, ADAM18, ADAM3A, ADAMTS13, ADGB, AGBL3, ALPP, ALX4, AMELX, APOOL, ARHGAP28, ASMT, ATG7, ATN1, ATP1B4, ATP2B3, ATPAF2, AURKC, B3GALT5, BBC3, BMAL2, BPESC1, BTN2A1, C19orf73, C2CD3,
C5AR2, CAPN11, CBLN1, CBR1, CCDC144A, CCDC57, CDKN2A-AS1, CFAP44, CFAP68, CFAP69, CFAP74, CHRNB2, CHRNB3, CHRNB4, CHRND, CLCA3P, CLCN6, CLDN11, CRACDL, CSRNP2, CYP11A1, CYRIB, CZIB, DAB1, DBF4B,
DCAF10, DDR1-DT, DHRS12, DLD, DLG5, DLST, DNAAF1, DNAH9, DNAI2, DOK2, DOT1L, DPF3, DPY19L1P1, DRD3, ELP6, ERAP2, EVX1, FABP2, FAM224A, FAT2, FLJ11292, FN3K, FOXD3, FRAT2, FRS3,
FSTL4, FUT3, FZD9, GCM2, GDPD5, GGA1, GLRA3, GMFG, GMPR, GNAT1, GNB1L, GNB3, GNGT1, GP5, GPC1, GPR4, GPR63, GPX5, GTPBP10, H2BC21, H3C8, HAND2, HCN4, HCRTR1, HEXA-AS1,
HMHB1, HNRNPA3P1, HOXC8, HOXD3, HRC, HS3ST3B1, HTN3, HYAL4, HYDIN, IFNA6, IFT25, IFT38, IFT70A, IGHMBP2, IKZF2, IMPDH2, INTS13, INTS3, ISOC1, ITSN1, KCNE1, KCNH6, KL, KLHL12, KNTC1,
KRT19P2, L3MBTL1, LCOR, LILRB1, LILRB2, LIMK2, LINC00588, LOC100127886, LOC100505960, LOC100507164, LOC1720, LOC399904, LOC441204, LOC647070, LOC729164, LRRN2, MAGIX, MAPK11, MBL1P, MBTD1, MED21, MFSD6, MGC13053, MLNR, MOS,
MOSPD2, MRPL46, MTNR1A, MTRF1L, MUSK, MYO7B, N4BP3, NAG18, NAGA, NAP1L2, NBEA, NEIL1, NEURL1, NEUROG1, NFKB2, NPHP1, NPRL3, NR2C1, NR3C1, NRDE2, NRIP2, NXF2, NXPH4, OMP, OR10H1,
OR7E87P, P2RX6, PAPOLB, PARD6B, PBOV1, PCDH8, PCDHA6, PCDHGA11, PCLO, PDE12, PHF1, PHF3, PIBF1, PICK1, PITX3, PKD2L2, PLA2R1, PLCH1, POU1F1, POU4F3, PPARA, PPP1R11, PPY2P, PRKAG2, PRKD1,
PRLH, PRMT8, RAB30, RAB9BP1, RAD52, RAP1A, RAP2B, RAPGEF3, RBMXL2, RBMY2FP, RFC1, RFPL1, RGS6, RIN3, RIPK1, RPA4, RPGRIP1L, RTEL1, RYR1, S1PR5, SATB1, SCN11A, SCN1B, SCN2B, SHH,
SIK2, SKAP1, SLC15A1, SLC16A5, SLC16A7, SLC2A11, SLC4A10, SLC7A10, SLC7A4, SLITRK3, SMARCA1, SORBS2, SPATA1, SPICE1, SPO11, SRC, ST3GAL6, ST7, ST8SIA3, ST8SIA5, STAT6, STK10, SULT1E1, SUMO4, SYCE1L,
TAF7L, TAFAZZIN, TAS2R8, TAS2R9, TBX1, TBX6, TEF, TEX12, TFIP11, THAP9, TLR2, TMA16, TMEM121, TNKS, TNNI3K, TP53I11, TRAPPC2L, TRIM46, TRMT44, TRPC5, TTC12, TTC13, TTYH1, UBQLN2, UBXN1,
UPF3A, URB1, USH2A, VHL, VPS39, VPS53, WDR73, WIF1, WNT3, WNT4, WTAP, ZBTB33, ZFP2, ZFPL1, ZNF133, ZNF208, ZNF214, ZNF343, ZNF355P, ZNF362, ZNF471, ZNF780B, ZNF80, ZNF81, ZSCAN2

Down-regulated or lower (300):
RPS6KA4, DICER1, F2RL3, TRAV8-3, CLPP, PCDHA2, VWA7, NUDT13, RPL21, GOLGA8G, SLC9A7, CALCB, POMGNT1, SPHK2, MCM3, PRKAB1, RPS18, ARSB, PTPN3, ADRA1A, TYW2, LINC00474, NAA80, TOLLIP, GPR135,
IQSEC1, REXO4, OSM, SELL, LOC100507424, CLTB, RPL12, TTLL3, PPIA, MAN1B1, NOL4, APH1B, WNT8B, AP2S1, SDF2L1, ZNF174, BIRC5, BET1L, KIF4A, BACH2, PIN1P1, SLC1A1, GGA3, NRF1, SHPK,
TNFRSF21, GNAS, PLA1A, TOP3A, H1-5, HOXC6, FOXB1, EXTL3, PSMD2, RABIF, RPS29, WDR59, PURG, UNC13A, SLC9A5, MTNAP1, STAG2, EIF5A, UBAC1, ZBP1, SLC37A4, LEPROTL1, RPL7A, THAP11, H4C2,
MKRN2, TRPM3, RNF138, GJB1, DDAH1, RPN1, VSTM4, PCYT1A, KDM4C, BCKDHB, AQP6, SLCO2B1, TBXAS1, PART1, FPR1, PLSCR3, CD28, OTUD7B, LAIR2, RPS19, NOP56, RPL29, CRCP, BCAP29, FASTKD3,
EGLN1, ABCD4, CHST11, RPS10, RASSF7, RPL32, CCSER2, HDHD3, ARMC7, PSD4, ZDHHC3, STOML1, STAMBPL1, MBL2, TEX261, CCT5, KCNC2, MAP1LC3C, MACROH2A2, TDRD3, RPL30, PSMD12, SBSPON, KRT18, HNF1A,
GPR31, CPN1, AAR2, SLC6A13, EEF1A1, POLB, KRTAP5-9, ASB1, ART1, ZNF771, RNFT1, MAL, LGALS13, PHLDA1, TRBV10-2, TBX19, TOR1A, SRY, COMMD4, COIL, SPPL2B, MGAT5, CDH18, ELP3, POMT1,
RMDN3, RPLP0, SZRD1, MAPK14, ABCA7, WWP2, PPP6R3, P2RY1, ATG3, SOS2, RAD51D, SPRY2, FAM120A, CCR6, EVPL, SHBG, GLRA1, RPL9, KIF1C, PRPF38B, ARAF, SRSF10, RPS13, MIA2, BAP1,
GPN1, E2F6, RPL27, TRIM3, MCPH1, USP19, SLC27A5, XPA, DNAJB12, PPM1B, RPS16, RPS12, SYNGR3, CEACAM6, POLR1E, ETV2, LILRP2, ZNF408, MC1R, RRP9, RPS15, NUP37, TYW1, PFN1, COPB2,
QPCTL, PES1, C1QTNF3, POLR2C, AVPR1B, MT2A, RPL19, PFKFB4, MAP2K2, RECQL5, JAK3, RAG2, LRCH4, SNTB2, ARK2N, RPL41, TPT1, SLC38A2, CRYGC, GLG1, SPAG7, TCP10L3, RPSA, PROS1, RPS6,
CLN6, NUP188, CDK13, PIK3R4, HSPA8, ADAMTS2, GOLIM4, PMS2P1, TRIP10, DDX47, SLC25A6, NDUFA9, EXOC6B, RPS23, CLTA, TRIM5, THAP1, SFT2D2, HSPH1, ERP44, VPS26C, RRP1, RPS24, PHOX2A, RPS4X,
RPL13A, RPL17, PAGR1, KCNK10, MT1X, RBP1, BCL9, TMEM222, IKZF5, URM1, SMC5, H4C1, LCAT, PPFIA3, SLC25A14, AKAP1, B4GALT3, MYDGF, ZC3H13, ARHGAP17, TGM4, MIR622, RECQL4, AMMECR1, GPR107,
GMEB1, FMO1, CASP2, RPL22, PRDM16, LBR, IL17RC, POLDIP3, RPL23A, TEDAR, ASIC4, MTMR4, UNC5C, RPS20, BORCS6, PCDHB11, ELOVL5, LSM4, SLC38A12, ALKBH1, NBEAL2, KAT8, IKBKG, MCMBP, PCNA
